MAS1L knockdown 96h A549
Homo sapiens, Enrichr library L1000 Kinase and GPCR Perturbations

Set type: genes differentially expressed after knockdown, knockout, mutation or overexpression of the named gene
Resource: https://clue.io/

Up-regulated or higher (300):
AAMDC, ABHD18, ABHD6, ACKR2, ACOX1, ADCY9, ADPRH, ADRA2B, AGAP2, AGO4, AGPAT4, AKAP8L, ALPP, AMH, ANO2, AP1G2, ARHGEF26, ARHGEF38, ASMTL-AS1, ATP6V1C1, ATXN3, BCL2L10, BCO1, BMP8A, BPNT1,
BST2, BTK, C5AR2, CACNA1B, CADM4, CAMK2A, CASS4, CATR1, CCDC30, CCDC57, CCR3, CCR4, CD300C, CD40, CDC14A, CEACAM4, CEP164, CERS6, CFAP74, CHRNA1, CLDN14, CNOT4, CORT, CRHR1, CSDC2,
CSF1, CSGALNACT2, CSHL1, CSPP1, CST2, CTAGE9, CXCR4, CYP2A13, DCAKD, DENND2B, DNAJC4, DOP1A, DRC11, DUSP11, DYRK1A, EDA, EFEMP2, EHD4, ELL, EMSY, ERAP2, ERCC4, ERICH1, FANCF, FARP1,
FARP2, FBXW10B, FGF1, FLJ20712, FOXD3, FOXN3-AS2, FPGT, FRMD4B, FSHB, GABRR2, GALR2, GCKR, GH1, GHRHR, GJD2, GLRA2, GLRX, GPR37L1, GPR65, GRAP, GRAP2, GSTA3, GSTM5, GTF2F2, H2BC3,
H6PD, HCFC1, HCRT, HERC6, HMX1, HOMER3, HPR, HSD11B1, HTATSF1, IBTK, ID2B, ID4, IKZF4, IL1RAPL2, IL5RA, INPP4A, INSRR, ITIH3, KCNA6, KCNC1, KDM5B, KDM8, KLF6, KLHL26, KLHL35,
KLHL9, LGALS13, LMBR1L, LOC100130331, LOC100130741, LOC100287590, LOC729164, LPAL2, LRRC3, LRRN2, LY6G6E, MAP3K19, MAP3K20, MASP1, MAU2, MC2R, ME2, MEAK7, MGAT4C, MIER2, MINDY2, MMP27, MTF2, MTNR1A, MTSS1,
MYBPH, MYNN, MYO15A, NAB2, NCR1, NDST4, NDUFV2, NEU3, NFATC4, NHLRC2, NME8, NOX3, NOX5, NPIPB3, NTAQ1, NTF3, OLIG2, ORC4, OTOF, PANX1, PCDHA9, PCDHB12, PCDHB3, PCDHB6, PCDHB8,
PDCD6, PDX1, PEX12, PFKFB1, PFKFB2, PHLPP1, PIK3R5, PLA2G2E, PLCB2, PLIN2, PLXNB1, POFUT2, POU5F1P3, POU5F1P4, PPP4R2, PRAMEF12, PRDM8, PRKCG, PROP1, PSD4, PSG3, PSG7, PTAFR, PTPN21, PTPRG,
PTTG2, QSER1, RAB11FIP1, RAB3GAP1, RABEPK, RASA3, RBM48, REPS1, RIN3, RNASE6, RNF122, ROCK2, RPA2, RPL23AP7, RPL6, RPS28, RPUSD2, S1PR2, SCAMP5, SERPINA3, SLC10A1, SLC14A2, SLC15A1, SLC17A4, SLC26A1,
SLC38A10, SLC5A5, SLC6A5, SLC8B1, SLFN12, SNCA, SP100, SPAM1, STAM2, STEEP1, STK10, STX2, STXBP3, SUGP2, SYDE1, SYN3, TAF4B, TAS2R9, TAT, TECTA, TEX11, TFF3, THAP3, THAP4, TLE6,
TLL2, TMEM39A, TNNI3, TOB2, TOMM70, TPH1, TRAPPC6A, TRBV10-2, TRHR, TRMT9B, TSN, TSPY1, TTLL4, TUBGCP4, TULP4, TXNIP, UBXN4, UCHL5, UEVLD, UNC13A, UNC5C, USO1, UTS2, WDFY3, WHR1,
WT1-AS, ZCWPW1, ZFHX2, ZFP30, ZKSCAN1, ZKSCAN4, ZMYM4, ZNF140, ZNF177, ZNF214, ZNF224, ZNF253, ZNF257, ZNF292, ZNF302, ZNF322P1, ZNF334, ZNF391, ZNF44, ZNF550, ZNF552, ZNF671, ZNF675, ZNF688, ZSCAN9

Down-regulated or lower (300):
SNTB2, POLE2, ZNF32, CPA2, WDR4, MICALL1, RANGAP1, RAD54L2, SSX5, STOML2, SLC2A4RG, CIDEB, ATP2C1, PSMB6, CAPN5, HLX, DDAH2, MCTS1, MAP4, ERCC3, GLUD2, CRYBA1, ALKBH4, PRRG2, SAR1A,
CMPK1, CENPC, NCAPG2, EEF1A2, FAF1, NEUROD4, KCTD7, TOP3B, KLKB1, NUP214, TGFB1I1, PSMG1, KIF23, ME3, CKAP2, SIRAL2, AP1S1, DNAJC1, KLF8, HADHB, SLC37A4, CIAO1, TMEM106B, UQCR10, PNPLA2,
RBPJ, NUP37, TRAPPC12, POLB, C16orf95, SMC2, NARS1, SHPK, CRK, RRP7A, GOLGA7, DPF3, MLF2, CPA1, ELP1, SLC35A2, PFAS, PIK3C3, LINC00588, EIF4H, NAALADL1, COPS7B, PLXDC1, CH25H, PCBP2,
MYCBP2, CR2, LPIN2, ZBTB7B, FZR1, XPOT, DOCK9, NDUFA9, ANXA7, FAM135A, TOE1, BAGE, GP2, DNAJC9, MET, RRH, GPR25, TIMELESS, FUZ, SAV1, OXA1L, CPA4, SEPTIN9, MPP1, CNGB3,
ANKEF1, GNB2, PPM1G, KCNC2, GAPDHS, COL13A1, PCNX1, YJU2, PTPRD, SPDL1, NTN1, CENPO, KRT81, ADCK2, PITX3, ANXA4, SZRD1, UPB1, UBE2G1, WAPL, URGCP, UMPS, TMEM100, NTSR2, DUSP26,
GRIP2, CNTNAP1, ABRAXAS2, TMEM248, PRRC2A, CFAP45, MPL, ZWINT, PRODH2, BORA, SRSF2, KLHL22, MBNL1, ERCC6L, CRABP1, PLEKHA5, DHRS1, NBEA, AOC1, PTPA, OLAH, PCOLCE2, DUSP7, POP1, TRMT2A,
RAB5A, NAA80, SKP2, PCDHA10, TAAR5, SLC5A2, PHB2, LMF2, PTGER4, YIPF1, TNPO3, ESPN, SRSF7, PNLIPRP1, MEX3D, KAT6A, TUBG2, ZSWIM8, TRAPPC3, THOC5, AKAP11, NCLN, H2BC11, RPS6KA4, DEGS1,
USP24, NUP107, IGH, CD28, RAB3D, LIMK1, TNPO2, COPS6, PLA2G3, NRBP1, DCTN5, CSTF2, SLC9A8, TRIP13, NPM3, ZBTB20, XRCC1, ZNF263, FKBP6, HTR1D, PLK1, BRMS1, DEPDC1, PVRIG, LARS2,
EPHB4, CAMTA1, RBCK1, TSSK1B, OTUD3, RNMT, LOC157562, ABI2, RUFY3, CAP1, NPHP1, NCAPH2, LFNG, PDE6G, KIF24, WDR62, WASHC3, TMPO, RTCB, CDC20, TMSB10, UNC119, BLOC1S1, UBE2D1, STMN1,
SPEF1, KPNA2, TGOLN2, CFTR, PRDM1, TCP1, PHLDA1, SLC7A1, DXO, CARM1, MPV17, SOX18, DCAF8, TMEM126B, YY1, H2AX, TMEM62, ATF1, FGF6, RPP30, H2AZ1, RIN1, POU6F1, CHEK2, PHF7,
ATXN2L, PGP, FOXI1, NME1, LMTK2, RNASET2, NUDT1, CCDC9, XPO4, ZNF646, FRMD8, ARHGEF1, MYBPC3, PUF60, KRABD4, OTUD4, SMARCD1, DLGAP5, FOXM1, NUP62CL, TNFSF12, ADGRF5, CDKN3, RMND5B, PLK4,
CDC42, ZBTB24, PIK3R2, CLDN11, ADSL, ZNF770, ASAP3, MRM3, KMT5A, DDX47, ATP5F1C, LANCL1, MIF, IL26, SART1, CNIH3, ABCB8, BIRC5, PKN1, PUS1, TROAP, CAD, GTSE1, PDLIM4, DUX1
